Organism: Homo sapiens
Source: KEA3, L1000FWD kinase drug targets library
Content: genes that change under drugs that target the kinase (L1000)

Genes (440):
A1CF, ABAT, ABCA1, ABCC4, ABCC6, ABLIM1, ACOT9, ACSL1, ACTR2, ADM, AEBP1, AGA, AGT, AGTR1, AK2, AKR1B10, AKR7A2, AKR7A3, ALCAM, ALDH3A1, ALDH3A2, ALDH3B2, ALDH4A1, ANPEP, ANXA1,
ANXA3, AOC1, AREG, ARHGAP33, ARHGEF40, ARL4A, ARL6IP1, ARMCX2, ARPC2, ASPH, ATRX, ATXN1, AUTS2, AZGP1, B4GALT6, BABAM1, BASP1, BEX1, BEX3, BHLHE41, BIRC3, BLNK, BPTF, CA1, CALM1,
CALR, CAMK2N1, CAMP, CCDC69, CCL13, CCL4, CCN1, CCN2, CD164, CD200, CD36, CD44, CD59, CD81, CDC27, CDCP1, CDH1, CDK5RAP3, CDR2, CERS6, CES1, CGA, CHD3, CHEK1, CHN2,
CHP1, CHPT1, CKAP4, CLC, CLCA2, CLDN4, CLGN, CLIC1, CNN1, COBL, COBLL1, COG2, COL1A2, COL4A5, CPM, CREB3L2, CRIP2, CRNN, CSRP1, CSRP2, CTBP1, CTSH, CTSK, CTTN, CXCL1,
CXCL14, CYB5A, CYBA, CYBB, DACH1, DDA1, DDC, DDX21, DENND1B, DES, DIPK1A, DKK1, DLC1, DMBT1, DNAJA3, DPP4, DPYSL2, DRAM1, DTX4, DYNLT1, ECM1, EFEMP1, EFHD2, EHBP1L1, EHD3,
EIF4A1, EIF5A, ENDOD1, EPCAM, EPN2, EREG, ERG, ESR1, F2R, FBLN2, FBP1, FBXO9, FCGR2A, FLOT2, FNDC3B, FOSB, FUT9, FXYD2, FXYD5, FZD6, GABBR1, GAL, GALNT7, GAPDH, GAS1,
GATAD2A, GATM, GDF15, GFAP, GFOD1, GLDC, GLG1, GLUL, GNAI1, GNAS, GOLGA8A, GOLGA8B, GPATCH8, GPM6A, GPM6B, GPNMB, GPRASP1, GPSM3, GRB7, GREB1, GRIA2, GSTA4, H1-0, H2BC5, HACD2,
HAL, HBD, HERC5, HIPK1, HLA-DPA1, HLA-DPB1, HLA-DQB1, HMGA1, HOMER3, HOPX, HOXB2, HPCAL1, HSDL2, HSPA2, HSPA6, IDH2, IFI16, IFI44L, IFI6, IFIT3, IFITM2, IFITM3, IGFBP5, IKZF1, IL17RA,
INHBB, IQGAP1, IRF7, ISG15, ITM2A, JADE3, JCHAIN, JRKL, JUND, KAT6B, KCNMB1, KCNS3, KIAA0753, KLF10, KLHL24, KLK11, KLK8, KRAS, KRT15, KRT16, KRT18, KRT23, KRT6A, KYNU, LAPTM4B,
LCN2, LCP2, LGALS3, LIMK2, LIMS1, LMOD1, LPL, LRIG1, LSM3, LSM4, LSM5, LTF, LY6D, LYST, MAGEA12, MAGEA3, MAGEA6, MAPKAPK2, MAPKBP1, MARCHF6, MBP, MCL1, MCOLN1, MCUR1, ME1,
MEF2C, MEIS2, MFHAS1, MINK1, MMP1, MMP9, MPDZ, MRPL34, MS4A6A, MT1E, MTMR2, MUC16, MX1, MX2, MYB, MYH11, MYO1B, MZB1, NAP1L3, NAT8, NDRG1, NDUFA13, NDUFA7, NEDD9, NLGN4X,
NME4, NOTCH1, NPEPPS, NPTN, NPTX2, NR0B1, NR2F6, NRG1, NT5E, NUAK1, NUDT4, OAS1, OAS3, OBSL1, OLA1, PACSIN2, PALLD, PAM, PCBP2, PDCD6, PDGFC, PEG10, PERP, PFDN4, PGLS,
PHLDA1, PIK3R1, PIP, PIR, PLAAT3, PLIN2, PLK1, PLPP1, PLPP3, PLTP, PLXNA2, PMEPA1, POU2AF1, PRC1, PRDM2, PRDX1, PRG2, PRKACB, PRPF4, PRRC2C, PSD3, PSMA7, PTGER3, PTGIS, PTPRZ1,
PTX3, QDPR, RAB11FIP1, RAB31, RAB8A, RAD51C, RBM15, RBM25, RBM3, RBM34, RBMS1, RET, RHOBTB3, RNASE1, RNASE6, RPL37A, RPS27L, RSAD2, RTN2, S100A10, S100A12, S100A7, S100A8, S100A9, S100P,
SCG5, SCGB2A2, SCNN1A, SCRG1, SELL, SERPINA1, SERPINA3, SERPINB3, SERPINB4, SFRP1, SFTPA2, SFTPB, SH3BGRL, SH3GL3, SH3YL1, SLC16A7, SLC1A1, SLC1A4, SLC20A1, SLC22A5, SLC24A3, SLC38A1, SLC6A14, SLC6A8, SLPI,
SMARCA2, SMYD2, SNRPD2, SOD2, SORBS1, SOX9, SPARCL1, SPATS2L, SPINK1, SPOCK2, SPON1, SPRED2, SPRR1A, SPRR1B, SPRR3, SRPK2, SSBP2, ST18, STC2, STIMATE, STK17A, SULF1, SVIL, SYNE3, SYNGR2,
SYNM, TAOK3, TAX1BP1, TBC1D31, TBL1XR1, TBX2, TBX3, TCEAL2, TCF4, TFPI2, THY1, TM4SF1, TMEM176A, TMEM176B, TMT1A, TNFAIP6, TNFRSF12A, TPBG, TPD52L1, TPR, TRIM14, TRIM2, TTC39A, UCHL1, UCP2,
USE1, VEGFA, VLDLR, WBP2, WFDC2, WSB1, WT1, YWHAB, YWHAQ, ZFAND6, ZMYND8, ZNF185, ZNF217, ZNF512B, ZSCAN31

Set: MAPK1.MAPK3 CPC009 MCF7 24H:BRD-K68756823-001-01-4:10
